# LSM8

Organism: Homo sapiens
Source: CM4AI KOLF21J CRISPRi Gene Perturbation Atlas, Harmonizome

Up-regulated genes (365):
B3GALT9 IRX3 E2F7 SCRT1 HLA-DRA SULT1C3 LHX2 CCDC187 CA2 TNFRSF10C SPDYE18 COX6B2 ABCF2 CRYGN DYTN CCNP CCR10 ARL8A PPIL6 LMO2 ACTA1 RPL7 VIM AADACL3 CHST4
KANK4 IL21R HINT3 LRRC38 ZNF597 TLR7 RPL34 TNFSF13 ACTL6B MELTF TMEM45B ETFBKMT GSTP1 ICAM1 UNC5A GRAPL PNCK PLCD4 RTN4RL2 SPDYE16 SF3A1 DUSP13B SLC9C1 SAMD15 NUP35
KIFC2 CNPPD1 PRR15L ACOX2 C17orf114 TFEB PRSS35 PZP TRIM55 HPGD C10orf67 BATF3 PKHD1 CILP2 ACTG1 SPDYE21 PPP2R3C CCDC196 EDEM2 ABCB5 PAMR1 CCDC184 ZNF829 LAG3 HDAC5
OR6B1 LTBP2 CATSPERZ COL6A5 DKK1 TMEM213 MUC19 GCNT7 RSBN1L WFDC6 G0S2 SPDYE6 PBK PMP2 HRC DRD3 H2AC15 HTR4 DDX47 GTF2IRD2B TOMM40L RASSF4 DLX4 CERCAM ALOXE3
PIWIL2 GSTT2B SLC46A1 CBR4 NBPF14 GMPR UBA1 DPYD KCNH4 SVEP1 GPRASP1 PRDM7 ZCCHC18 VCX3B CHRND KLK7 RAMP3 PLAAT4 ATP8B4 SPAG6 PPP1R42 GGTA1 PDK2 ARHGAP44 MATCAP2
MYO16 CCL2 MS4A12 GRAP2 FAM209B NUSAP1 RBP4 GADD45B CLEC20A ASXL3 FABP6 ENKUR ALX1 VGF FBXO39 CDK4 CNTN3 SEMA4G ACE SEC61B GCC2 RPL3 FOXA2 SLC2A4 ZBTB7B
ZBED1 TMEM275 EEF1A1 RHOV FERMT3 C4orf36 A2ML1 GPR171 LGR6 ACRBP PTH2 LONRF1 RFXAP LRRD1 XKR3 RASSF6 CCDC81 SLC34A2 C1orf116 TP53INP2 MAFA SCPEP1 GARIN1A ZNF845 MYO7B
DOK7 C1QTNF2 NDP CNTD1 VENTX LRRC75B THOC1 PAX8 TMEM185A CDT1 INPP5J RPS6 SLC24A4 APBB1IP MAGEE1 NDC80 OR9H1 GATA3 PTPRQ KIAA2012 IGF1 DLEC1 CCDC121 VSIG10L2 GJB5
ACADL RAMP1 OR14A2 NPB LRRC73 ZNF619 PRSS22 CHL1 ZMYM4 DHRSX PRSS3 IDO2 PLAC1 CEBPD LINC02798 XYLT1 PCDHGB4 DRC8 NUDC BFSP1 ARHGAP15 CCDC60 ILDR2 ZNF540 SLC22A31
SLC29A3 CBARP SH2D3C RUMY2 KCNJ12 CHST2 C22orf15 OAS3 PCSK4 CD164L2 KLHL35 ZNF717 SAXO5 PCDHA6 SLC47A1 DCLRE1C GABRA4 HYPK NFKBIL1 LRRTM2 PCDHB13 MYMX NPIPB6 FAM43B FNDC5
GP6 STRC A1CF ADAM28 PPEF1 EVI2A IL12RB1 MAG GJA5 LCP1 PADI2 CUBN CDH6 TEKT3 KLK10 RERGL SEMA6D SHBG SMIM19 ACMSD TNFRSF18 NPM2 TNFRSF6B GABRQ SMPDL3A
C8orf74 ATP6V0A1 POT1 RGL4 ZNF417 GPR26 LOC107986837 NTM KCNRG LYSMD2 NPHS1 MX1 ARHGAP30 FAM3D KMO FAM117A H4C13 PAPOLB MROH5 MAF ARHGEF38 BTN3A3 CD52 SYNCRIP XCR1
PIWIL4 PCDHGB7 RHOJ ATXN7L2 EPHA3 NTN5 SIT1 LOC122539214 ERVH48-1 TNC CTDSP2 UCMA C9orf72 YPEL1 ACSS2 TFCP2L1 MDH1B PRDM10 CASTOR1 CD38 ZNF181 TGFB3 STBD1 MPZL2 KARS1
ZNF784 FBXO15 RND1 SLC25A48 SLA2 GOLGA6L10 KCNK3 CD53 RAP1GAP CCDC86 CCDC90B FCSK TLE5 KCNJ9 UGCG CHMP1A GPER1 PLK5 TMEM221 ATP5MK GNL2 CDK12 APRT SHISA8 HSD11B1
CD19 GPATCH2 MINDY1 BMPER MYO15A NIBAN3 MAPK8IP2 OPN1SW GPRIN3 PCDHGA8 MYL4 RPL10 CD48 RSPH14 MMP26
